Organism: Mus musculus
Source: BioGRID ORCS
Library: CRISPRn targeted mouse library (Liu, 2020) (CRISPRn, knockout, Cas9)
Format: Pool, negative selection
Genes scored: 566
Analysis: MaGeCK
Hit criterion: Score.1 (p-Value) < 0.05 AND Score.2 (FDR) < 0.05
Study: Liu X (2020), PMID 32355287

Hits (55):
- Abraxas1 (BRCA1 A complex subunit): p-Value 4.96e-06
- Pole2 (polymerase (DNA directed), epsilon 2 (p59 subunit)): p-Value 4.96e-06
- Fancb (Fanconi anemia, complementation group B): p-Value 4.96e-06
- Pcna (proliferating cell nuclear antigen): p-Value 4.96e-06
- Xrcc6 (X-ray repair cross complementing 6): p-Value 4.96e-06
- Nhej1 (non-homologous end joining factor 1): p-Value 4.96e-06
- Mdc1 (mediator of DNA damage checkpoint 1): p-Value 4.96e-06
- Xrcc5 (X-ray repair complementing 5): p-Value 4.96e-06
- Xrcc2 (X-ray repair complementing 2): p-Value 4.96e-06
- Rad52 (RAD52 homolog, DNA repair protein): p-Value 7.44e-05
- Esco2 (establishment of sister chromatid cohesion N-acetyltransferase 2): p-Value 7.44e-05
- Prpf19 (pre-mRNA processing factor 19): p-Value 7.44e-05
- Brcc3 (BRCA1/BRCA2-containing complex, subunit 3): p-Value 7.44e-05
- Supt6 (SPT6, histone chaperone and transcription elongation factor): p-Value 8.44e-05
- Fancd2 (Fanconi anemia, complementation group D2): p-Value 8.44e-05
- Fancm (Fanconi anemia, complementation group M): p-Value 0.000104
- Foxm1 (forkhead box M1): p-Value 0.000104
- Pold1 (polymerase (DNA directed), delta 1, catalytic subunit): p-Value 0.000134
- Ercc4 (excision repair cross-complementing rodent repair deficiency, complementation group 4): p-Value 0.000263
- Fancf (Fanconi anemia, complementation group F): p-Value 0.000263
- Ube2a (ubiquitin-conjugating enzyme E2A): p-Value 0.000263
- Uhrf1 (ubiquitin-like, containing PHD and RING finger domains, 1): p-Value 0.000402
- Cdca5 (cell division cycle associated 5): p-Value 0.000422
- Fzr1 (fizzy and cell division cycle 20 related 1): p-Value 0.000501
- Rtel1 (regulator of telomere elongation helicase 1): p-Value 0.000541
- Swi5 (SWI5 recombination repair homolog (yeast)): p-Value 0.000581
- Poll (polymerase (DNA directed), lambda): p-Value 0.000581
- Babam2 (BRISC and BRCA1 A complex member 2): p-Value 0.00062
- Mus81 (MUS81 structure-specific endonuclease subunit): p-Value 0.00065
- Lig4 (ligase IV, DNA, ATP-dependent): p-Value 0.00067
- Ddx11 (DEAD/H box helicase 11): p-Value 0.0007
- Trim28 (tripartite motif-containing 28): p-Value 0.00117
- Apex2 (apurinic/apyrimidinic endonuclease 2): p-Value 0.00128
- Wrn (Werner syndrome RecQ like helicase): p-Value 0.00132
- Babam1 (BRISC and BRCA1 A complex member 1): p-Value 0.00134
- Sfr1 (SWI5 dependent recombination repair 1): p-Value 0.00151
- Faap100 (Fanconi anemia core complex associated protein 100): p-Value 0.0016
- Ppp4r2 (protein phosphatase 4, regulatory subunit 2): p-Value 0.00191
- Ints3 (integrator complex subunit 3): p-Value 0.00195
- Baz1b (bromodomain adjacent to zinc finger domain, 1B): p-Value 0.00198
- Nfrkb (nuclear factor related to kappa B binding protein): p-Value 0.00219
- Fancc (Fanconi anemia, complementation group C): p-Value 0.00233
- Rbx1 (ring-box 1): p-Value 0.00236
- Ppp4c (protein phosphatase 4, catalytic subunit): p-Value 0.0025
- Chaf1b (chromatin assembly factor 1, subunit B): p-Value 0.00317
- Fanci (Fanconi anemia, complementation group I): p-Value 0.00317
- Atm (ataxia telangiectasia mutated): p-Value 0.00326
- Mre11a (MRE11A homolog A, double strand break repair nuclease): p-Value 0.00348
- Ruvbl1 (RuvB-like AAA ATPase 1): p-Value 0.0035
- Ercc6l2 (excision repair cross-complementing rodent repair deficiency, complementation group 6 like 2): p-Value 0.00363
- Fanca (Fanconi anemia, complementation group A): p-Value 0.00373
- Fancg (Fanconi anemia, complementation group G): p-Value 0.00381
- Ruvbl2 (RuvB-like AAA ATPase 2): p-Value 0.00389
- Fancl (Fanconi anemia, complementation group L): p-Value 0.00441
- Mcm9 (minichromosome maintenance 9 homologous recombination repair factor): p-Value 0.0046

Screen: Decreased resistance to drug in CH12F3, Epirubicin 0.192 µM
The authors combined chemical screens using 36 DNA-damaging compounds with targeted CRISPR knockout screens focused on 414 DNA repair genes in the mouse CH12F3 lymphoma cell line.
Cells: CH12F3 (Lymphoma Cell Line)
Setup: Drug Exposure, 12 Days, Epirubicin 0.192 µM
Phenotype: response to chemicals
